# SAT2

Organism: Homo sapiens
Source: Harmonizome dataset CM4AI KOLF21J CRISPRi Gene Perturbation Atlas
Set type: gene perturbation
Association: gene-gene perturbation associations by differential expression of gene A following perturbation of gene B
Measurement: gene expression by RNA-seq

spermidine/spermine N1-acetyltransferase family member 2.  (NCBI Entrez Gene Database, 112483)

Increased expression (219):
DMP1, TM4SF20, TNFSF15, SPDYE4, SIRPB2, OSR2, WT1, GJB4, LRRC56, HBA1, SLC35G6, PRODH2, PDYN, FOXD1, TBX20, GPR6, HRH1, LY86, PDE6A, DUXB, IL22RA1, GFRA3, PAX4, SLC22A13, STRA8,
BIRC3, FSCN2, OR2AJ1, GLRA3, RGPD4, CD69, TTLL8, CX3CR1, ADGB, SUSD2, SPRR1B, ASB17, SSTR5, ASPG, HCRTR2, REN, UNC45B, ANKRD34A, SDCBP, C11orf87, MISP, LOC128125816, MT3, GBP1, ROPN1B,
PROP1, ELOVL3, SPRR2E, FCMR, UGT2B7, GATA6, PHF24, TCIM, CCDC198, FAM237A, TNS1-AS1, LOC122526780, PEAK3, UBE2L5, DNAAF6, ATP5MGL, DUSP29, WDR97, LTK, MOV10L1, DNASE2B, CBLN3, SCN10A, LOC124901449, FAM43B,
TNFRSF19, CLDN2, ZNF280A, TFPI, ZNF575, PDE1B, MIA, LRRC73, LRRC71, ARHGAP15, OPN5, PCK1, CELA2A, PRR4, MYOT, C1QTNF2, GIGYF1, KRT77, GOLGA6D, RSPH10B, AGXT2, ACOX2, NACA2, ZP2, LMOD3,
ISL2, CYP26B1, TIPE2, IER5L, EGR3, FAM135B, SPATA9, HK3, PRR35, PRR15L, GDPD3, PALMD, CGB7, LAIR1, CAMK2B, SLC7A9, TRADD, ABCA8, HTN1, HUS1B, GPR12, EBLN1, CST1, ZNF541, OR13J1,
GABRB1, DNAH12, BRDT, CH25H, TNN, PSORS1C1, DAND5, THEM5, MMP10, KIAA1755, GPR17, OR51I2, GPR149, ATP1A4, GALNT5, CNR2, MAGEC3, GPD1, TLDC2, TM4SF19, NR2F2, SMCO1, ANXA8, ADAM29, CBFA2T3,
GPBAR1, RERGL, ATP6V0D2, SLC38A8, AKR7A3, CAPS, ALDH3A1, IL18R1, ERVV-1, PPP1R3G, CCDC158, AK4, KLHL26, ARL16, DDX27, SMOC1, EPB41L1, KYNU, TNFRSF6B, CD2BP2, FIBIN, ACAD8, NRBP2, RNF24, KCNMB1,
CLCNKA, CCR9, EZH2, ATP10A, LARS1, SLC35E3, DNAL4, UGT2A1, LMAN1, RPL15, NBEA, FAM124A, SCAND1, SEZ6, GEMIN7, CIB2, DDX60L, GRK5, ZNF26, ZMYND19, BLOC1S4, EXOSC6, H2AZ1, SLC12A6, NFE2L1,
SPATA12, CD226, ELAVL3, BSDC1, NISCH, NET1, CCDC159, ELOF1, HNRNPM, USP36, H2AC12, SACK1B, POLA2, PRKAG2, ATP6V1C1, UFL1, SRGAP3, TMEM175, GSG1L

Decreased expression (99):
- CSP2 (CS pseudogene 2)
- CCDC38 (coiled-coil domain containing 38)
- THSD4 (thrombospondin type 1 domain containing 4)
- REM2 (RRAD and GEM like GTPase 2)
- EVPL (envoplakin)
- CXCL1 (C-X-C motif chemokine ligand 1)
- DISP2 (dispatched RND transporter family member 2)
- P2RX7 (purinergic receptor P2X 7)
- STAB1 (stabilin 1)
- GP1BA (glycoprotein Ib platelet subunit alpha)
- SMAD9 (SMAD family member 9)
- C8orf74 (chromosome 8 open reading frame 74)
- KCNJ2 (potassium inwardly rectifying channel subfamily J member 2)
- SGPP2 (sphingosine-1-phosphate phosphatase 2)
- FYB2 (FYN binding protein 2)
- H4C6 (H4 clustered histone 6)
- RAG2 (recombination activating 2)
- CXCL13 (C-X-C motif chemokine ligand 13)
- RASD1 (ras related dexamethasone induced 1)
- WDR93 (WD repeat domain 93)
- BEST1 (bestrophin 1)
- SPMIP2 (sperm microtubule inner protein 2)
- HLF (HLF transcription factor, PAR bZIP family member)
- ALOX15 (arachidonate 15-lipoxygenase)
- ETNPPL (ethanolamine-phosphate phospho-lyase)
- CFAP61 (cilia and flagella associated protein 61)
- CTSK (cathepsin K)
- EFCC1 (EF-hand and coiled-coil domain containing 1)
- PDZRN4 (PDZ domain containing ring finger 4)
- TMEM253 (transmembrane protein 253)
- ANKRD53 (ankyrin repeat domain 53)
- SLC47A2 (solute carrier family 47 member 2)
- OPTC (opticin)
- TEX29 (testis expressed 29)
- CFP (complement factor properdin)
- STRC (stereocilin)
- FGR (FGR proto-oncogene, Src family tyrosine kinase)
- NPIPB12 (nuclear pore complex interacting protein family member B12)
- ADORA2A (adenosine A2a receptor)
- USP27X (ubiquitin specific peptidase 27 X-linked)
- GOLIM4 (golgi integral membrane protein 4)
- ZNF721 (zinc finger protein 721)
- PLAC1 (placenta associated 1)
- NRM (nurim)
- HOMER1 (homer scaffold protein 1)
- CRELD1 (CRELD disulfide isomerase 1)
- TMEM184C (transmembrane protein 184C)
- PODNL1 (podocan like 1)
- PSMA4 (proteasome 20S subunit alpha 4)
- MAPRE1 (microtubule associated protein RP/EB family member 1)
- TTC5 (tetratricopeptide repeat domain 5)
- HLA-DPA1 (major histocompatibility complex, class II, DP alpha 1)
- CUL9 (cullin 9)
- LPAR2 (lysophosphatidic acid receptor 2)
- FASN (fatty acid synthase)
- SMIM13 (small integral membrane protein 13)
- SKIL (SKI like proto-oncogene)
- FCF1 (FCF1 rRNA-processing protein)
- CLK3 (CDC like kinase 3)
- GPR180 (G protein-coupled receptor 180)
- SCAP (SREBF chaperone)
- LRP1 (LDL receptor related protein 1)
- TMEM45A (transmembrane protein 45A)
- PKD1L2 (polycystin 1 like 2 (gene/pseudogene))
- SSC5D (scavenger receptor cysteine rich family member with 5 domains)
- POLDIP2 (DNA polymerase delta interacting protein 2)
- CYSTM1 (cysteine rich transmembrane module containing 1)
- PRR3 (proline rich 3)
- APAF1 (apoptotic peptidase activating factor 1)
- WDR19 (WD repeat domain 19)
- TEX2 (testis expressed 2)
- PCDHGA5 (protocadherin gamma subfamily A, 5)
- RASSF3 (Ras association domain family member 3)
- MDH1B (malate dehydrogenase 1B)
- SCUBE2 (signal peptide, CUB domain and EGF like domain containing 2)
- METTL15 (methyltransferase 15, mitochondrial 12S rRNA N4-cytidine)
- PIGB (phosphatidylinositol glycan anchor biosynthesis class B)
- MEI1 (meiotic double-stranded break formation protein 1)
- TEKTIP1 (tektin bundle interacting protein 1)
- WFDC2 (WAP four-disulfide core domain 2)
- TANGO6 (transport and golgi organization 6 homolog)
- ZNF567 (zinc finger protein 567)
- CD79B (CD79b molecule)
- LMNA (lamin A/C)
- RETREG3 (reticulophagy regulator family member 3)
- C18orf54 (chromosome 18 open reading frame 54)
- IFT20 (intraflagellar transport 20)
- PLPPR4 (phospholipid phosphatase related 4)
- SS18L2 (SS18 like 2)
- RAP2B (RAP2B, member of RAS oncogene family)
- ARHGEF19 (Rho guanine nucleotide exchange factor 19)
- TMEM128 (transmembrane protein 128)
- RERG (RAS like estrogen regulated growth inhibitor)
- PPP2R5A (protein phosphatase 2 regulatory subunit B'alpha)
- MON2 (MON2 regulator of endosome-to-Golgi trafficking)
- AFP (alpha fetoprotein)
- HASPIN (histone H3 associated protein kinase)
- ARID5B (AT-rich interaction domain 5B)
- TMEM209 (transmembrane protein 209)
